Organism: Homo sapiens
Source: Harmonizome dataset CM4AI KOLF21J CRISPRi Gene Perturbation Atlas
Set type: gene perturbation
Association: gene-gene perturbation associations by differential expression of gene A following perturbation of gene B
Measurement: gene expression by RNA-seq

Increased expression (233):
OR2A1, CD160, PDYN, GRXCR2, OSR2, GSTM5, NME5, OLIG2, UCN2, SSTR5, NXPH3, CHAMP1, PVRIG, ZNF99, SLC22A16, GJA5, STKLD1, LURAP1L, SLC5A7, CHRNG, FBXL8, CA6, SP7, MYL5, PRDM1,
CYP4A22, CCDC83, NRSN1, ANXA8, GREM1, SDSL, TGM1, GSTT2, PRDM16, REN, ABCG5, C9orf152, EDDM3A, OXCT2, HBM, B3GNT8, ATOH8, PAPOLB, TEX38, LOC124900192, PTH1R, C3AR1, CLDN14, OR9G4, SPRR2F,
FMO2, APOBEC3H, XKR3, LY6H, SPATS1, ERVW-1, HSFX4, TEX53, FAM240C, FAM240A, CIMAP1B, C20orf204, DIPK1C, CABCOCO1, GK3, GATA3, LRRN4CL, C1orf162, IRF5, CCDC13, TLE6, MTNR1B, CDX2, PCDHA8, PCDHA3,
SLFN14, TLR7, MYH13, DYNAP, ASIC3, NPIPB8, ZAR1L, TAS1R1, C9, TSPO2, CFAP45, SLC45A2, COX7A1, CPA2, SPINK9, PRR35, SLA2, STAB2, SPHKAP, HTR2A, CTSF, HIGD2B, TBPL2, GPR50, PRSS55,
PRSS57, SLC38A3, SEL1L2, EDN1, EIF4E1B, HOXD1, CALHM3, OLFML1, IL13RA2, HUS1B, MAP3K19, DGCR6, HSPA1L, ISL1, TEKT2, POF1B, EXTL1, GABRB1, PCDHA11, TAGAP, ABCA10, FGF10, PCDHAC2, SLC30A10, RNF222,
AOC2, DEFB134, GOLGA8H, LAMB4, POTEE, FZD1, GALNTL5, PRAP1, TRAM1L1, PAGE2B, PSORS1C2, AOC3, GRAP2, TRPC5OS, HSPE1, CPN1, BCL6B, PHF3, TMPRSS11D, CLPP, LCP1, SHOX2, SPNS1, H1-2, AQR,
MME, LRATD1, TAFA2, RBM39, PHOSPHO2, ARHGAP10, PPP1R8, TRIM8, LMBRD1, RNF180, MAPK14, PCDHB5, XKR6, EIF3E, PMEPA1, NPR2, TCTA, ABHD1, NLRX1, TXN2, PFKP, FCSK, CLUL1, SHLD3, LRRC20,
CCDC194, XKRX, SMTNL1, LAMA4, MRPS28, ASCL3, FAM24B, FOXP2, ZNF792, ZNF547, FXYD3, PCDH9, TMC8, TTC1, UBC, MCHR1, FYB2, SEC23IP, ZFR2, KTN1, PSME2, NETO1, LRSAM1, P2RX5, NUDT3,
ZFP36, CAV1, XAB2, PALM, PSMB2, SIX4, VWDE, FBN2, STOX2, MECP2, WFS1, PGM2, PTMA, SPIN1, PICALM, HSPA14, DPYSL2, PGS1, ZNF33A, RIMS2, CUL2, H1-10, DHX8, DYRK3, HNRNPK,
CNFN, CYP4V2, SMIM19, UQCRQ, HNRNPC, SMARCB1, NUP54, CARMIL1

Decreased expression (147):
SYT15B, DDR2, BMP8B, SULT1A2, RYR1, BRINP2, TDRD1, ADAT3, MMP28, LGALS9, CFAP57, ZNF30, LHX6, APOA1, IRX1, ADRA1D, NXPH4, SLC5A8, HRH1, IQCN, CCDC200, RAG1, PLN, PROZ, CDKL2,
HNF1B, PMP22, GTSF1, BARX1, OR2A14, MSX1, NR1I2, COX6B2, ZNF582, LAMP5, CMTM2, RIBC1, CHP1, GPHA2, EFCAB12, IGFBP3, BTNL9, XK, CYS1, STRIT1, SCARF1, PTPRN2, RPLP2, NRG3, INPP4A,
L3MBTL2, PRICKLE2, CSF2RA, GADD45G, MLEC, RPL8, SEMA4G, ATP6V0B, PSMG1, RPL13, RBM3, COL12A1, MYO5C, SDHAF2, RFLNB, RYR2, CACNA2D3, TECR, FAM120A, PAQR8, ZNF626, SLC25A6, ZNF516, GPC3, DCUN1D4,
FAM135A, TMEM242, XKR4, ELAVL3, KCND1, SLCO2A1, B3GALT5, RPSA, KIF11, H3-3A, TCEANC, LRP2, ECT2L, RNF130, OLFM2, LHFPL6, MXD3, FCHSD1, PIRT, KLKB1, RACK1, GNRH1, PCCA, KCNG3, MMP9,
RNF38, TRIB3, C19orf73, PGBD5, MT1E, G3BP2, GGCT, RSBN1L, SAMD10, CCR5AS, ZC3H12A, SLC25A17, NDUFB9, RPL10, TM9SF4, MRAP2, OSCAR, KIRREL1, RPLP1, IGFBP4, SNTG1, UBE2S, CD151, SNRPD2, ZNF8,
MYSM1, HELLS, FAU, GNPTAB, PIM2, GPR82, ZNF483, ZFAND6, PLPP1, GID4, KATNAL2, HACD2, KCNQ2, ARAF, SLC9C1, FDFT1, RPL13A, GRB10, SEMA6A, GUCA1B, MTNAP1, HLTF

Set: DNAJC24
DnaJ heat shock protein family (Hsp40) member C24 (NCBI Entrez Gene Database, 120526)
